Organism: Homo sapiens
Source: Harmonizome dataset NIBR DRUG-seq U2OS MoA Box Gene Expression Profiles
Set type: drug perturbation
Association: gene-drug perturbation associations by differential expression of gene following drug perturbation
Measurement: gene expression by RNA-seq

Increased expression (10):
- GAPDH (glyceraldehyde-3-phosphate dehydrogenase)
- PQBP1 (polyglutamine binding protein 1)
- TRAP1 (TNF receptor associated protein 1)
- RPL28 (ribosomal protein L28)
- VIM (vimentin)
- MYL6 (myosin light chain 6)
- MYL9 (myosin light chain 9)
- CD300LB (CD300 molecule like family member b)
- SLC30A2 (solute carrier family 30 member 2)
- NDUFA11 (NADH:ubiquinone oxidoreductase subunit A11)

Gene list: BB-05-NK66_0.01uM
Dose=0.01uM, [(3R)-1-[2-(1,2-oxazol-3-ylamino)-2-oxoethyl]-1-azoniabicyclo[2.2.2]octan-3-yl] (2R)-2-cyclopentyl-2-hydroxy-2-phenylacetate (Novartis, 87456973)
Link: https://pubchem.ncbi.nlm.nih.gov/compound/87456973
